BRD-K21044621
Homo sapiens, Harmonizome dataset LINCS L1000 CMAP Chemical Perturbation Consensus Signatures

Set type: small molecule perturbation
Association: gene-small molecule associations by differential expression of gene following small molecule perturbation
Measurement: gene expression by L1000 assay

Increased expression (8):
CASP10, GPATCH8, SRC, MAP7, DNM1L, MS4A5, ACP5, ADO

Decreased expression (6):
- TUBB6 (tubulin beta 6 class V)
- MT2A (metallothionein 2A)
- CDC42 (cell division cycle 42)
- CASP2 (caspase 2)
- PCNA (proliferating cell nuclear antigen)
- MT1X (metallothionein 1X)
